# CPC014 SKB 24H-ac-1133-10.0

Organism: Homo sapiens
Source: Enrichr library LINCS L1000 Chem Pert
Set type: genes differentially expressed after treatment with a drug or compound
Resource: https://clue.io/

Up-regulated or higher (32):
ADGRB3, ZNF91, KHDRBS3, JAK3, AQP1, DRAM1, FDFT1, ARHGAP25, ZNF787, ZNF862, ASMTL-AS1, ATP6V0E1, ADRB2, KAT7, ZNHIT2, EPHA3, LDOC1, BABAM2, ATXN7L1, GPRASP3, GAR1, ZSCAN12, ZNHIT6, ARMC9, FAM149A,
UTP25, DYRK1A, PRY, NUBP2, CALM1, CASP10, ZNF79

Down-regulated or lower (26):
AAK1, ABCD3, ADGRE5, AGER, ATP6V0A1, DCSTAMP, DNTTIP2, EIF4B, FERMT2, FKBP14, GNPAT, HNRNPH2, HUS1, KCNA2, NEU2, NOX1, NR4A3, PLEKHH3, RADX, RTN3, SMYD3, STX1A, SYNRG, TBC1D1, UBAP2L,
ZNF821
